MCF7 MOCETINOSTAT 10UM 24H
Homo sapiens, Enrichr library Sciplex Drug Perturbation Signatures 2025

Set type: genes differentially expressed after treatment with a drug or compound
Resource: https://jaspar.elixir.no/

Up-regulated or higher (500):
AAK1, ABLIM1, ABTB3, ACACA, ACAP2, ACER2, ACER3, ACOXL, ACSL3, ACSL4, ACSS2, ACTG1, ADAM22, ADAMTS17, ADARB2, ADD3, ADGRE5, ADGRV1, ADIPOR2, AEBP2, AFAP1, AFF1, AFF4, AGTPBP1, AKAP13,
AKAP6, AKT3, ALCAM, AMN1, ANKS1B, ANKUB1, ANOS1, ANXA1, ANXA2, AQP3, ARHGAP26, ARHGAP44, ARHGAP9, ARL15, ARMH4, ASAP1, ATF7IP2, ATP2B4, ATP6V1C2, ATP8A2, ATXN1, AUTS2, AZIN1, B4GALT5, BACH2,
BASP1, BCL2L11, BMERB1, BMP6, BMP7, BTG1, BZW2, CACNB4, CADM1, CADM2, CALM1, CALN1, CAMK2G, CAMSAP2, CAVIN1, CBX4, CCDC186, CCDC88A, CCNYL1, CCSER1, CCSER2, CD36, CD44, CDC42BPA, CDH18,
CDPF1, CEACAM20, CEACAM5, CEMIP2, CEP112, CEP89, CERS6, CHML, CHRM3, CHST11, CLASP2, CLIP2, CLMN, CLTCL1, CLU, CNNM4, CNTN4, COL26A1, COL5A1, CORO2A, COTL1, CPEB4, CPED1, CPM, CPNE4,
CREB1, CRIM1, CRISPLD2, CRYBG1, CTNNA1, CTNNA3, CXADR, CYP1A1, CYP1B1, CYP24A1, CYTH3, DENND2C, DENND3, DENND4A, DHRS2, DLGAP4, DMGDH, DNAH14, DNAJA1, DNAJC1, DOCK3, DOCK4, DPH6, DST, EDIL3,
EFR3B, EGLN3, EGR1, EIF1, ELAPOR2, ELF3, ELL2, EML4, ENAH, ENPP1, ENTREP2, EPAS1, EPHA3, ERBB4, ERC1, ERRFI1, ESPN, ESRRG, ETV7, EXOC6B, EXT1, FAM107B, FAM13A, FBXL2, FBXL7,
FGD6, FGF12, FGFR1, FKBP5, FMNL2, FN1, FNDC3B, FOXN3, FRMD5, FRYL, FSCN1, FSTL5, FYN, GAREM1, GCH1, GLS2, GNAS, GOLM1, GPR158, GRB10, GREB1L, GRIK5, GSK3B, H1-10, H2BC5,
H3-3B, HERC1, HIBADH, HIP1, HMGCLL1, HMGCS1, HMGN1, HS6ST2, HSD17B11, HSDL2, HSPA12A, HYCC1, IER3, IFI27, IFRD1, IL1RAPL2, IMMP2L, INPP4A, INSIG1, ITCH, ITGA6, ITGB1, ITPR1, JAK1, JAZF1,
JPT1, JUN, KANK1, KCNMA1, KDM5B, KIAA1217, KIF5C, KLHL13, KLHL29, KRT10, KRT17, KRT19, LAMB1, LDHD, LDLRAD3, LGALS3, LGALS3BP, LGMN, LIFR, LIMA1, LIMCH1, LIPH, LPIN1, LSAMP, MACROD2,
MAGT1, MAN1A1, MAN1A2, MANBA, MAP1B, MAPK10, MAPK8, MARCHF1, MCTP1, MCTP2, MEF2A, MEGF8, MEGF9, MEIS1, METAP2, METRNL, MFGE8, MIB1, MICAL3, MICU1, MIPOL1, MMAB, MMP1, MORC4, MORF4L1,
MPP2, MUSK, MYCBP2, MYL12A, MYL12B, MYO10, MYO1E, MYO5A, MYO6, MYO9A, NABP1, NAV1, NAV2, NBEA, NCAM1, NCAM2, NCOA3, NFIA, NIBAN1, NKTR, NMNAT2, NPC1, NPL, NPR2, NQO1,
NR3C2, NR6A1, NREP, NRG3, NRXN3, NTNG2, NXPE3, OSBPL6, OSBPL8, OTUD7A, OXR1, PABPC1, PADI2, PADI3, PAG1, PALLD, PCBP2, PCLO, PCNX2, PCNX4, PDCD4, PDE4D, PDLIM5, PDZD8, PEAK1,
PEDS1, PERP, PGCKA1, PGM2L1, PHACTR4, PHF14, PHF20, PHLDB2, PICALM, PITRM1, PLAC1, PLD3, PLEKHH2, PLOD2, PLPP1, PMEPA1, POTEF, PPL, PPM1E, PPP1R3A, PRICKLE1, PRICKLE2, PRKAG2, PRKCA, PRKD1,
PRKD2, PRKG1, PRUNE2, PSME4, PTAFR, PTPRD, PTTG1IP, PUM1, PYGL, QTMAN, RAB31, RAB3B, RABGAP1L, RAD51C, RALGAPA2, RAPGEF2, RARB, RBM47, RERE, RGS17, RGS9BP, RIMS2, RIPOR3, RNASE7, RND3,
RNF149, RNF19A, RNF216, RNFT2, ROBO1, ROBO2, RORA, RPL12, RPL13A, RPL28, RPL3L, RPL5, RPS19, RPS24, RPS6, RSU1, RTN4, RUNX1, RUNX1T1, RYBP, S100A9, SAMD12, SBF2, SCD, SDC4,
SEC63, SEL1L3, SELENOP, SEMA5A, SEPTIN10, SEPTIN6, SERPINE1, SESN3, SFMBT2, SFTPA2, SGPP1, SGSM1, SH3GL3, SH3PXD2B, SIPA1L2, SKAP1, SLC16A10, SLC17A5, SLC22A23, SLC23A1, SLC26A2, SLC35D4, SLC35F4, SLC39A10, SLC45A4,
SLC6A6, SLC7A5, SLC9A1, SLFN5, SMYD3, SNX27, SOAT1, SOX11, SOX4, SOX9, SPIRE1, SPSB1, SPTAN1, SPTB, SPTBN1, SPTLC2, SQSTM1, SSBP2, SSH2, STAU1, STEAP4, STK39, STON2, STOX2, STXBP1,
SUFU, SYT1, TACC2, TBC1D8, TCAF1, TCF7L2, TENM1, TEX14, TFAP2A, THEM4, THSD7A, TIAM1, TIMP2, TIMP3, TLE4, TLR5, TMEM131L, TMEM135, TMEM65, TMOD2, TMTC2, TMX4, TNFAIP8, TNFRSF21, TNIK,
TOR1AIP2, TP63, TPM3, TPST1, TRIM2, TRIM37, TRIM9, TSC22D2, TSHZ2, TSPAN5, TTC28, TTLL7, TUBA1A, TUFT1, TUSC3, TXNIP, TXNRD1, UACA, UBAP2, UBE2E2, UBE2H, UBL4A, UBR1, UGCG, UGGT2,
USP25, USP48, USP9X, UST, UTRN, VCL, VDAC2, VMP1, VPS8, WASF3, WDR47, WLS, XIAP, XPR1, XRRA1, XYLT1, ZBTB20, ZCCHC14, ZKSCAN1, ZMAT4, ZNF217, ZNF281, ZNF367, ZNF608, ZSWIM6

Down-regulated or lower (499):
BAZ2B, KMT2A, ANKRD11, PIP5K1A, FAF1, ELOF1, SPG11, ESR1, USP34, DCAF5, TBC1D9, TRIP12, MAP4, TOP2A, ENOSF1, EEIG1, UBN2, SLX4IP, RPS29, RAD51B, ZZZ3, MBD5, VPS13B, CHLSN, NSD2,
COL4A5, SLC25A25, NRBP1, TRIM24, CHD9, JMJD1C, ASH1L, GRB2, CCT2, RPS6KB1, CALR, GOLGB1, TNPO3, TBC1D9B, MUC1, MLPH, MALRD1, BIRC6, ESYT1, GSPT1, EIF4G1, NRP1, YLPM1, PXDN, BRWD1,
TP53, HNRNPAB, RNF130, EPB41L5, CDC42BPB, HECTD1, EIF4G3, CHD7, KRT18, RMND1, BCL2L1, XBP1, EIF3I, LLGL2, SLC24A3, YY1, RREB1, NR2F2, ZFP36L2, LSM14A, SIPA1L3, RPL4, RAD9A, SACK1B, NRIP1,
ATAD2B, DCAF7, VPS35L, IQGAP1, NECTIN2, DSCAM, NFATC2IP, ITPRID2, CTNND2, IP6K1, PPP2R5C, PDSS2, BLTP2, DDX6, SETDB1, CACNG4, YWHAE, RPS21, RFWD3, NF1, AGAP1, MIS18BP1, ADGRG6, TLK1, ARFGEF1,
ELP2, AKAP9, HDGF, PPP6R3, MON2, SLC25A24, PAWR, ITSN2, SMURF1, VAPB, RSL24D1, PTPRA, ZMYM2, CANX, SLC39A6, PA2G4, ARID4B, PKIB, MAGED2, GAPDH, SYTL2, HIPK2, TUFM, SKA2, NIPBL,
TAPBP, LYPD6B, PCSK6, ANK3, SPTSSB, SLC38A1, PUS7, ADCY1, PIK3R1, EPS15L1, KAZN, IGF1R, MYB, EPHA4, SENP6, GPR107, TBC1D5, ZMYND8, BAZ2A, RNASE3, SUPT16H, RNF213, EXOC4, PARD3B, SLC39A11,
PPIG, TFDP2, HNRNPU, XPO1, NEK7, DHTKD1, GATA3, PIP4K2A, NPEPPS, SMIM44, ITFG1, LPCAT1, PATJ, CTCF, HOOK2, CCDC170, NCOA2, RPL15, HDLBP, SETD5, SMARCA4, DDX56, ERBB3, GTF2IRD1, ARID1A,
MAP3K1, CENPF, CELSR1, NCKAP5, INTS6, PLEKHA7, LDLRAD4, MAST4, PDS5A, CALCR, CYRIB, CPA6, STX16, MREG, THRB, CDK13, CENPE, ILF3, TRIM33, TUBA1B, ITGB4, COP1, GPATCH2, GMPS, BRF1,
GREB1, CLDN3, SPIDR, FDPS, RABL6, DCDC2, MED13L, VTI1A, TMBIM6, DNAAF9, SLF2, CLTC, SCUBE2, TRPM7, SLC7A2, KMT5B, MTCL2, POLK, PRLR, CYB561, CELSR2, GPC6, SNTB2, LRBA, ORAI2,
MYO5C, MACROD1, KPNB1, CTSD, MACF1, TMEM64, ZNRF1, RPN1, SEPTIN9, BPTF, EMP2, ZC3HAV1, TRIM28, CHD8, PHYKPL, TOP2B, CCAR1, ATAD2, DDAH1, SMARCC1, ADCY9, ARB2A, ABR, MROH1, NXNL2,
INPP4B, GNB1, LY6E, ABHD2, KDM2B, KDM4C, FGF13, R3HDM2, PKP4, CENPB, ECPAS, SFXN2, FZR1, HDGFL3, BMPR2, CLDN7, SIDT1, CSE1L, RPRD2, EMCN, PKN2, EEF1D, RSL1D1, CREBBP, SGCG,
NSD1, CPSF6, RPS8, MLEC, BCAP31, ARID4A, ST8SIA6, TBL1XR1, MAML3, BCAS4, ATP9A, BAZ1A, NALF1, CNKSR3, GLG1, GNGT1, VGLL4, ARHGAP11B, VPS72, PHC3, NEMF, PSMB5, UBR5, PRRC2C, TNRC18,
FBXO11, AVL9, ADNP, LOC112694756, KMT2C, PPP4R3A, HUWE1, ZFAND3, TBL1X, LONRF2, CUX1, QRICH1, SLC25A2, SRSF4, PLXNA4, PARD6B, BTBD7, PAN3, ARSG, CD164, TFF1, RBM15, SERINC5, UGDH, DSPP,
PLCB1, LRP1B, OSBPL2, PSMA7, MBTD1, HS3ST3A1, TMEM164, DSTN, TPD52L1, COBLL1, CSDE1, HEATR6, ARID2, TLK2, DNMBP, SRRM2, TPT1, TET2, HACD3, CFAP44, ZNF292, MKI67, KDM2A, R3HDM1, RBM33,
NRCAM, BAZ1B, NHSL1, CLIP1, GATAD2B, GTF2I, MBOAT7, CHCHD3, SIN3A, CAPZB, TPM4, FLNA, JARID2, MAPKAP1, PRR11, CHD6, VAV2, IQANK1, MCCC2, OLA1, NSMCE2, ZDHHC20, NUCKS1, RPS14, BRIP1,
AOPEP, NOS1AP, RANBP17, IRS1, GFRA1, LARP4B, USP32, SULF2, MED13, HECTD4, ERBIN, ZER1, PUM2, EVL, XRCC5, INTS2, HNRNPUL1, NPAS3, BCAS3, EP300, ATXN7L1, WWOX, SRRM1, THSD4, KDELR1,
PACS1, TOM1L2, EIF2AK2, TM7SF2, GGA2, APPBP2, SOS1, PTBP2, FOXK2, RPS2, EMC3, PBX3, FUT8, SUMF1, PRKDC, DCPH1, ANKIB1, EIF4B, ACBD6, BCL2, SETD2, PCNT, PHACTR2, PGR, PDE7A,
JUP, MACC1, TBC1D22A, UBTF, LPP, KAT6B, KDM3B, MSI2, NAA25, PRKRIP1, RAD21, CNOT1, PRC1, FBXL20, TANC2, SNRPB, TPI1, SEMA3C, TM9SF3, NCOR1, B4GALT1, DIDO1, DENND1A, SETD1B, PFDN4,
ENO1, IGFBP5, CCND1, SPOPL, HSPB1, NEBL, TMCC1, TMEM150C, GNAQ, TRERF1, ADAMTS19, APBB2, GRHL2, PITPNC1, HSPD1, TPX2, CXXC5, ARMC9, TPBG, SHANK2, KIAA0319L, MDM2, REV3L, SEC11A, HECW2,
PBX1, PFN1, CEP350, SET, LRP10, PPIB, GSE1, LARGE1, NAALADL2, HCFC1, XPO5, MAP3K20, ZFHX3, FNBP4, FBXW11, PLXDC2, PTGES3, KANSL1, ZNF609, SIPA1L1, SEC16A, VTA1, RTN4RL1, MYOF
